Organism: Homo sapiens
Source: Enrichr library LINCS L1000 Chem Pert
Set type: genes differentially expressed after treatment with a drug or compound
Resource: https://clue.io/

Up-regulated or higher (30):
- MLLT11 (MLLT11 transcription factor 7 cofactor)
- ASB4 (ankyrin repeat and SOCS box containing 4)
- DSG2 (desmoglein 2)
- PARM1 (prostate androgen-regulated mucin-like protein 1)
- CDC20 (cell division cycle 20)
- NRXN2 (neurexin 2)
- DYNLT3 (dynein light chain Tctex-type 3)
- TANC2 (tetratricopeptide repeat, ankyrin repeat and coiled-coil containing 2)
- APOE (apolipoprotein E)
- BATF (basic leucine zipper ATF-like transcription factor)
- CTNNAL1 (catenin alpha like 1)
- TNF (tumor necrosis factor)
- NR0B2 (nuclear receptor subfamily 0 group B member 2)
- PPP1R14B (protein phosphatase 1 regulatory inhibitor subunit 14B)
- AP1M2 (adaptor related protein complex 1 subunit mu 2)
- CDH3 (cadherin 3)
- TALDO1 (transaldolase 1)
- CYP51A1 (cytochrome P450 family 51 subfamily A member 1)
- FAM120A (family with sequence similarity 120 member A)
- AKR1C3 (aldo-keto reductase family 1 member C3)
- NR0B1 (nuclear receptor subfamily 0 group B member 1)
- RREB1 (ras responsive element binding protein 1)
- BCKDHB (branched chain keto acid dehydrogenase E1 subunit beta)
- LINC01565 (long independently transcribed non-coding RNA 1565)
- MVB12B (multivesicular body subunit 12B)
- LHCGR (luteinizing hormone/choriogonadotropin receptor)
- CBFA2T2 (CBFA2/RUNX1 partner transcriptional co-repressor 2)
- NAXD (NAD(P)HX dehydratase)
- ASRGL1 (asparaginase and isoaspartyl peptidase 1)
- IFT81 (intraflagellar transport 81)

Down-regulated or lower (23):
ATP9A, NMT1, CD33, NALF2, COPS8, PTPN12, HPCAL4, AGL, ART3, CFH, AKR1C1, ISL1, ADAR, RMC1, CD68, ADA, CDC14A, BCAT1, GNAO1, ARHGAP25, GFRA3, BCAR3, ARID1A

Gene list: CPC006 HEPG2 6H-pkcbeta inhibitor-10.0
